Organism: Homo sapiens
Source: Harmonizome dataset CMAP Signatures of Differentially Expressed Genes for Small Molecules
Set type: small molecule perturbation
Association: gene-small molecule associations by differential expression of gene following small molecule perturbation
Measurement: gene expression by microarray

Increased expression (100):
- ACBD4 (acyl-CoA binding domain containing 4)
- CDH15 (cadherin 15)
- KRT37 (keratin 37)
- NEURL1 (neuralized E3 ubiquitin protein ligase 1)
- MCTP2 (multiple C2 and transmembrane domain containing 2)
- NDUFAF5 (NADH:ubiquinone oxidoreductase complex assembly factor 5)
- CCDC7 (coiled-coil domain containing 7)
- CYBB (cytochrome b-245 beta chain)
- B3GNT4 (UDP-GlcNAc:betaGal beta-1,3-N-acetylglucosaminyltransferase 4)
- DCAF1 (DDB1 and CUL4 associated factor 1)
- CYP2B6 (cytochrome P450 family 2 subfamily B member 6)
- GYPB (glycophorin B (MNS blood group))
- SFRP4 (secreted frizzled related protein 4)
- CACNA2D2 (calcium voltage-gated channel auxiliary subunit alpha2delta 2)
- FN1 (fibronectin 1)
- MED16 (mediator complex subunit 16)
- POM121 (POM121 transmembrane nucleoporin)
- SPOCK2 (SPARC (osteonectin), cwcv and kazal like domains proteoglycan 2)
- TRIM29 (tripartite motif containing 29)
- AMPD3 (adenosine monophosphate deaminase 3)
- ADAMTS12 (ADAM metallopeptidase with thrombospondin type 1 motif 12)
- ZNF747 (zinc finger protein 747)
- TBX1 (T-box transcription factor 1)
- ITPK1 (inositol-tetrakisphosphate 1-kinase)
- STK17A (serine/threonine kinase 17a)
- RPA4 (replication protein A4)
- SLC22A14 (solute carrier family 22 member 14)
- SULT2B1 (sulfotransferase family 2B member 1)
- RGS12 (regulator of G protein signaling 12)
- THBS3 (thrombospondin 3)
- CEACAM21 (CEA cell adhesion molecule 21)
- PDE3B (phosphodiesterase 3B)
- IRF4 (interferon regulatory factor 4)
- GRK5 (G protein-coupled receptor kinase 5)
- ASPHD1 (aspartate beta-hydroxylase domain containing 1)
- COX6A2 (cytochrome c oxidase subunit 6A2)
- GCNT3 (glucosaminyl (N-acetyl) transferase 3, mucin type)
- TADA3 (transcriptional adaptor 3)
- MATN3 (matrilin 3)
- SLC16A7 (solute carrier family 16 member 7)
- LAIR1 (leukocyte associated immunoglobulin like receptor 1)
- CD79A (CD79a molecule)
- TCP11L1 (t-complex 11 like 1)
- KYNU (kynureninase)
- CSF2 (colony stimulating factor 2)
- GPRIN2 (G protein regulated inducer of neurite outgrowth 2)
- LTBP4 (latent transforming growth factor beta binding protein 4)
- TBCD (tubulin folding cofactor D)
- GRM1 (glutamate metabotropic receptor 1)
- FGF1 (fibroblast growth factor 1)
- ARHGEF38 (Rho guanine nucleotide exchange factor 38)
- HDAC11 (histone deacetylase 11)
- RAB26 (RAB26, member RAS oncogene family)
- CFTR (CF transmembrane conductance regulator)
- ACTN2 (actinin alpha 2)
- ASAP3 (ArfGAP with SH3 domain, ankyrin repeat and PH domain 3)
- LRRN3 (leucine rich repeat neuronal 3)
- LENEP (lens epithelial protein)
- SYT5 (synaptotagmin 5)
- FAM66D (family with sequence similarity 66 member D)
- PRELID3A (PRELI domain containing 3A)
- SETD1A (SET domain containing 1A, histone lysine methyltransferase)
- FBXW10B (F-box and WD repeat domain containing 10B)
- COL1A1 (collagen type I alpha 1 chain)
- COL9A2 (collagen type IX alpha 2 chain)
- PHF7 (PHD finger protein 7)
- TTC12 (tetratricopeptide repeat domain 12)
- RNF126P1 (ring finger protein 126 pseudogene 1)
- ZMIZ2 (zinc finger MIZ-type containing 2)
- TNS1 (tensin 1)
- GPATCH4 (G-patch domain containing 4 (gene/pseudogene))
- IL11 (interleukin 11)
- GLYR1 (glyoxylate reductase 1 homolog)
- LEFTY1 (left-right determination factor 1)
- RXRB (retinoid X receptor beta)
- IFNA14 (interferon alpha 14)
- ALOX5AP (arachidonate 5-lipoxygenase activating protein)
- HIVEP3 (HIVEP zinc finger 3)
- HAP1 (huntingtin associated protein 1)
- ALDH2 (aldehyde dehydrogenase 2 family member)
- CACNA1I (calcium voltage-gated channel subunit alpha1 I)
- CCDC85B (coiled-coil domain containing 85B)
- SIGLEC6 (sialic acid binding Ig like lectin 6)
- SYT17 (synaptotagmin 17)
- SLC15A2 (solute carrier family 15 member 2)
- GRIK5 (glutamate ionotropic receptor kainate type subunit 5)
- SMG6 (SMG6 nonsense mediated mRNA decay factor)
- MAK (male germ cell associated kinase)
- CPZ (carboxypeptidase Z)
- NXPH3 (neurexophilin 3)
- DHRS9 (dehydrogenase/reductase 9)
- PPARA (peroxisome proliferator activated receptor alpha)
- NIPSNAP3B (nipsnap homolog 3B)
- ZNF710 (zinc finger protein 710)
- ATP9B (ATPase phospholipid transporting 9B)
- ESRRG (estrogen related receptor gamma)
- EXD3 (exonuclease 3'-5' domain containing 3)
- LIMD2 (LIM domain containing 2)
- EDNRB (endothelin receptor type B)
- SLC9A7 (solute carrier family 9 member A7)

Decreased expression (97):
ZNF665, ZNF165, ME3, OSGEPL1, PIGZ, SUGCT, ZNF177, ASPSCR1, ANXA10, PBLD, WNT7A, H2AJ, DAPP1, SLC46A3, TNKS2, SNORA21, NBEAL2, ZFP69B, PLEKHA6, MGAT4A, IFIT2, AEN, PWAR5, UBTD1, AK5,
FGF23, TAF13, TPP2, LDAF1, BBS10, ZBTB3, GTF2A1, CAPN15, PRKAB2, DNAJC28, DAZAP1, SUZ12P1, HOXA1, GPR3, MRPL44, MB, TEP1, CCDC106, ZNF286A, ZNF652, KIZ, STRN, OSMR, UFSP2, SLC12A8,
OR2F1, CIDEC, ZNF324, RPL13P5, ANKRD36, ALPK1, ERMAP, YJU2, POLH, CYP2R1, CLCN5, TMOD3, PHLDA3, MACF1, CA5BP1, H3C8, LOC100286895, CDC73, PRSS53, ANXA2P3, GINS4, STK16, MTA2, OR7E156P, GNA14,
LATS1, PACS1, CCZ1B, H2BC11, RAB27B, R3HCC1L, AP1S1, CD70, ITPKC, GARRE1, VASH2, USB1, ATP13A2, ARHGEF26, NCS1, TTBK2, ZNF8, NTSR1, OSBP2, DUSP8, NOCT, HOXC8

Gene list: pivampicillin-5046
